Gene set: Genes Changed By 1.0 Mg/Kg PDE10A Inhibitor In Cortex Of HdhQ175 Mice GSE89505
Species: Homo sapiens
Database: Enrichr library HDSigDB Human 2021
Study: GSE89505
Set type: gene signatures collected for Huntington's disease research
Resource: https://www.hdinhd.org/

Genes (108):
ACP5, AOAH, ART2BP, ATP6V1B1, BDH2, BRIP1, BST1, C2CD4A, C2CD4B, C2CD4D, C3, CCDC180, CCER1, CD1D, CFAP161, CFAP77, CMA1, CST12P, DEPP1, DMBX1, DMRTA2, EFCAB10, EGR4, FAM187B, GALNT2,
GC, GCHFR, GLIPR1, GUCY1A2, H2AC4, H2AC8, H2BC13, H2BC5, HAO1, HJV, IGLV4-3, IGLV4-60, IGLV4-69, IL1RN, ILDR1, ITK, KCTD16, LACTBL1, LEFTY1, LEFTY2, LNPEP, LORICRIN, LSM7, LY6G6F, MAFA,
MC2R, MMP8, MNDA, MNS1, MPLKIP, MS4A4A, MS4A4E, MTFR2, MUC19, NAT1, NAT2, NKPD1, NPFFR1, NTNG1, OR51E1, OR5AU1, OR8B4, PRSS27, PSMB11, PTPN18, PYHIN1, RAB38, RD3L, RP1L1, SACK1G,
SCAND1, SHCBP1, SIX1, SKOR1, SLC28A1, SLC3A1, SLC6A16, SLFNL1, SLN, SPATA45, SPPL2C, TBX5, TCFL5, THEMIS, TICAM2, TMEM114, TMPRSS11A, TNNI2, TPSAB1, TPSB2, TRAV8-1, TRAV8-3, TRIM63, TRIML2, TTLL6,
UBASH3A, UNC5CL, VAX1, WDR20, WNT8A, XKR4, ZCCHC13, ZNF771
